UBE2F
Homo sapiens, Harmonizome dataset CM4AI KOLF21J CRISPRi Gene Perturbation Atlas

ubiquitin-conjugating enzyme E2F (putative).  (NCBI Entrez Gene Database, 140739)

Set type: gene perturbation
Association: gene-gene perturbation associations by differential expression of gene A following perturbation of gene B
Measurement: gene expression by RNA-seq

Increased expression (230):
PI15, MUSK, OPRL1, SFXN3, PECAM1, CA9, ADAMTSL2, SFTPB, ABCG4, GSG1, C1orf146, CACNA1I, AIFM3, ALOX15, BTN1A1, CD1C, EGFL6, PRICKLE4, TMEM176A, PRELP, BTLA, HES3, RASA4B, MS4A15, ARPP21,
ERAP2, RNASE6, GPR78, GRM6, WFDC13, TMEM52B, IQSEC3, CLEC2A, NLRP6, AOC1, NR4A3, SLC10A7, LCN15, SERPINF2, CCDC38, YY2, SPINK14, BMP5, MYO16, HSD3B1, KLLN, ITIH4, IL17C, ZNF492, DRC11L,
FMO2, CYP2C8, ABCC12, WDR64, TSPAN8, OR51M1, PRG4, CFAP52, ABCB11, ASIC5, POM121L2, TYROBP, SAXO5, LOC114841035, CIMIP2A, SPEGNB, AGA-DT, UBE2L5, PPP1R2C, CPHXL2, OTOF, AVPR1B, GPR83, LRRC73, CLDN5,
CCDC17, PCDHB12, GABRB2, KLF17, FPR1, GPR6, TSSK4, ZACN, LILRA6, EDAR, C3orf80, GPR132, UTS2, SPDYC, PRR18, C1QTNF2, GLP2R, ARHGEF38, KCNAB3, CXCL16, LIX1, USP26, TBXA2R, IL17REL, LMAN1L,
PCDHGB1, NGB, PMP2, CCDC185, TPPP2, KRT15, KCNA3, AMN, SPEF2, GPRC6A, ABHD17C, PAG1, NGFR, OR9H1, FNDC8, SLA2, MRGPRE, GABRR3, ENTPD2, CD248, DRD3, GNMT, CAMK2A, CALY, LRRIQ3,
DYDC1, NKX6-2, KLHL17, DNAH12, ADAP1, OR56A3, P2RY13, ZNF703, TTC9B, PLA2G4D, GLRA1, DEFB134, ADAM20, CYP2W1, OPRK1, CD8B, LRRN4, LRRC38, MAGEA12, ATP6V0D2, CCDC177, NNMT, PSMA8, EIF3CL, A1CF,
RELN, PTPN22, ADAM12, MT1M, PTGDS, FAM151A, SUN3, ZNF471, ANKRD33, MC5R, SMYD1, LAMB4, FITM1, POTEI, MLIP, KLK5, PIK3R6, PRSS50, MINAR1, CR2, ERAL1, SCMH1, SRPX, PUF60, PLD3,
NAP1L3, PRIMPOL, PGAM5, PIBF1, SF1, MAML3, RIN1, PIAS1, CACNA1G, IFI6, SFRP4, DNAJB7, PAPPA2, C6orf52, SLC13A5, SCRG1, HCFC1R1, NOL6, COPA, FAM193B, SCIMP, THPO, CORO2A, ZBTB41, ZNF586,
GPX4, DIP2A, OSBPL6, QARS1, ACACB, ARHGEF3, TOMM7, DOK6, MATN2, ZNF714, DVL3, KRT19, F8A1, NCKAP5L, DOP1A, SETD2, ALKBH7, FAM219A, CNGA4, PVR, CARS1, ANGEL2, FXR2, ZNF512, DLGAP5,
CTPS2, VLDLR, PPP3R1, MMP2, PARVB

Decreased expression (140):
- WASL-DT (WASL divergent transcript)
- NWD1 (NACHT and WD repeat domain containing 1)
- SLC22A4 (solute carrier family 22 member 4)
- NMUR1 (neuromedin U receptor 1)
- TPPP (tubulin polymerization promoting protein)
- SLC39A10 (solute carrier family 39 member 10)
- DPPA3 (developmental pluripotency associated 3)
- PARP10 (poly(ADP-ribose) polymerase family member 10)
- TDRD7 (tudor domain containing 7)
- BRINP2 (BMP/retinoic acid inducible neural specific 2)
- SPDEF (SAM pointed domain containing ETS transcription factor)
- ZMYND15 (zinc finger MYND-type containing 15)
- CYP4Z1 (cytochrome P450 family 4 subfamily Z member 1)
- SYTL5 (synaptotagmin like 5)
- C22orf23 (chromosome 22 open reading frame 23)
- VWC2L (von Willebrand factor C domain containing 2 like)
- KIF12 (kinesin family member 12)
- PSD2 (pleckstrin and Sec7 domain containing 2)
- OR52A1 (olfactory receptor family 52 subfamily A member 1)
- CA4 (carbonic anhydrase 4)
- RCSD1 (RCSD domain containing 1)
- CYP3A7 (cytochrome P450 family 3 subfamily A member 7)
- TMEM38A (transmembrane protein 38A)
- SLC12A1 (solute carrier family 12 member 1)
- NOXA1 (NADPH oxidase activator 1)
- ATP6V1G2 (ATPase H+ transporting V1 subunit G2)
- CCER2 (coiled-coil glutamate rich protein 2)
- CAPN3 (calpain 3)
- CFAP90 (cilia and flagella associated protein 90)
- WDR31 (WD repeat domain 31)
- ACTL8 (actin like 8)
- OR2AG2 (olfactory receptor family 2 subfamily AG member 2)
- GJA10 (gap junction protein alpha 10)
- DUSP15 (dual specificity phosphatase 15)
- PKD1L1 (polycystin 1 like 1, transient receptor potential channel interacting)
- ATXN7L2 (ataxin 7 like 2)
- CHADL (chondroadherin like)
- ELF4 (E74 like ETS transcription factor 4)
- EFHB (EF-hand domain family member B)
- HSF5 (heat shock transcription factor 5)
- GET4 (guided entry of tail-anchored proteins factor 4)
- AQP4 (aquaporin 4)
- CCNI2 (cyclin I family member 2)
- ANAPC2 (anaphase promoting complex subunit 2)
- TAS1R1 (taste 1 receptor member 1)
- IGFBP7 (insulin like growth factor binding protein 7)
- CLC (Charcot-Leyden crystal galectin)
- ART3 (ADP-ribosyltransferase 3 (inactive))
- EFCAB12 (EF-hand calcium binding domain 12)
- C22orf15 (chromosome 22 open reading frame 15)
- OR2F1 (olfactory receptor family 2 subfamily F member 1)
- GOLGA8H (golgin A8 family member H)
- DRD4 (dopamine receptor D4)
- OCA2 (OCA2 melanosomal transmembrane protein)
- HMGCS2 (3-hydroxy-3-methylglutaryl-CoA synthase 2)
- PCDHAC1 (protocadherin alpha subfamily C, 1)
- SLC25A30 (solute carrier family 25 member 30)
- VWC2 (von Willebrand factor C domain containing 2)
- TIGD2 (tigger transposable element derived 2)
- KAT2B (lysine acetyltransferase 2B)
- UGP2 (UDP-glucose pyrophosphorylase 2)
- ZBTB45 (zinc finger and BTB domain containing 45)
- MTDH (metadherin)
- DDX55 (DEAD-box helicase 55)
- NENF (neudesin neurotrophic factor)
- ZNF442 (zinc finger protein 442)
- NDUFAF8 (NADH:ubiquinone oxidoreductase complex assembly factor 8)
- MYCN (MYCN proto-oncogene, bHLH transcription factor)
- BRAF (B-Raf proto-oncogene, serine/threonine kinase)
- RING1 (ring finger protein 1)
- PTGES3 (prostaglandin E synthase 3)
- ZGRF1 (zinc finger GRF-type containing 1)
- ADGRD2 (adhesion G protein-coupled receptor D2)
- SLC25A20 (solute carrier family 25 member 20)
- PRDM6 (PR/SET domain 6)
- BMPER (BMP binding endothelial regulator)
- ARPC1A (actin related protein 2/3 complex subunit 1A)
- ZNF57 (zinc finger protein 57)
- MAML1 (mastermind like transcriptional coactivator 1)
- BRF2 (BRF2 general transcription factor IIIB subunit)
- NOTCH2 (notch receptor 2)
- RWDD2B (RWD domain containing 2B)
- FITM2 (fat storage inducing transmembrane protein 2)
- JPH2 (junctophilin 2)
- ZNF774 (zinc finger protein 774)
- NRIP2 (nuclear receptor interacting protein 2)
- TNFSF12 (TNF superfamily member 12)
- LHX8 (LIM homeobox 8)
- PKP3 (plakophilin 3)
- UBE2F (ubiquitin conjugating enzyme E2 F (putative))
- CABYR (calcium binding tyrosine phosphorylation regulated)
- UBA2 (ubiquitin like modifier activating enzyme 2)
- ACTN2 (actinin alpha 2)
- PSMD4 (proteasome 26S subunit ubiquitin receptor, non-ATPase 4)
- GLUL (glutamate-ammonia ligase)
- C3orf62 (chromosome 3 open reading frame 62)
- GPR82 (G protein-coupled receptor 82)
- TRNP1 (TMF1 regulated nuclear protein 1)
- IFNAR1 (interferon alpha and beta receptor subunit 1)
- ANKRD35 (ankyrin repeat domain 35)
- PILRB (paired immunoglobin like type 2 receptor beta)
- MATN4 (matrilin 4)
- PTDSS1 (phosphatidylserine synthase 1)
- FTSJ3 (FtsJ RNA 2'-O-methyltransferase 3)
- RRP36 (ribosomal RNA processing 36)
- SYNPO (synaptopodin)
- HYAL1 (hyaluronidase 1)
- ADAMTS4 (ADAM metallopeptidase with thrombospondin type 1 motif 4)
- RPS17 (ribosomal protein S17)
- NTPCR (nucleoside-triphosphatase, cancer-related)
- INIP (INTS3 and NABP interacting protein)
- PTPN11 (protein tyrosine phosphatase non-receptor type 11)
- FAM111B (FAM111 trypsin like peptidase B)
- VAV2 (vav guanine nucleotide exchange factor 2)
- PGBD1 (piggyBac transposable element derived 1)
- CTH (cystathionine gamma-lyase)
- WASHC5 (WASH complex subunit 5)
- HMGN5 (high mobility group nucleosome binding domain 5)
- DGKB (diacylglycerol kinase beta)
- SLTM (SAFB like transcription modulator)
- CYP51A1 (cytochrome P450 family 51 subfamily A member 1)
- GORAB (golgin, RAB6 interacting)
- CLIP2 (CAP-Gly domain containing linker protein 2)
- NDUFA13 (NADH:ubiquinone oxidoreductase subunit A13)
- STK32C (serine/threonine kinase 32C)
- METTL14 (methyltransferase 14, N6-adenosine-methyltransferase non-catalytic subunit)
- ZNF439 (zinc finger protein 439)
- ACAD10 (acyl-CoA dehydrogenase family member 10)
- RRP1 (ribosomal RNA processing 1)
- UBAP2L (ubiquitin associated protein 2 like)
- KEAP1 (kelch like ECH associated protein 1)
- CNNM4 (cyclin and CBS domain divalent metal cation transport mediator 4)
- ZNF449 (zinc finger protein 449)
- OSER1 (oxidative stress responsive serine rich 1)
- PPP1R3B (protein phosphatase 1 regulatory subunit 3B)
- TP53INP1 (tumor protein p53 inducible nuclear protein 1)
- ISCA2 (iron-sulfur cluster assembly 2)
- THSD7A (thrombospondin type 1 domain containing 7A)
- PRDX2 (peroxiredoxin 2)
- SMPD2 (sphingomyelin phosphodiesterase 2)
